Experiment: HIF1A KD HUMAN GSE44943 CREEDSID GENE 2235 DOWN
Species: Homo sapiens
Database: ChEA3 benchmark signatures
Content: genes that go down after a single transcription factor is knocked out, knocked down or overexpressed (GEO study)

Genes (319):
ABCC2, ABCG2, ABLIM1, ACVR2B, ADAMTS2, ADCY10P1, ADD3, AKR1B10, ALDH16A1, ALDOC, ALPK2, ANKZF1, ANP32A-IT1, AP3M1, APBA2, APOF, APOM, ARFGAP3, ARHGAP11A, ARHGEF40, ARRDC4, ARSK, AVPI1, BAK1, BBX,
BHLHE40, BNIP3, BNIP3L, CAD, CCDC6, CCL16, CCNF, CD109, CD24, CD4, CDKN3, CEP57, CHST15, CKMT2, CLPB, CNNM1, CNTNAP3, CORO1A, CPED1, CPN1, CYP2R1, CYP2S1, DAB2, DCAF12, DDIAS,
DDIT4, DNA2, DNALI1, DNMBP, DPYSL2, DQX1, DUSP5P1, DXO, EDA2R, EEIG1, EFL1P1, EGLN3, ELF4, ELOVL6, EMILIN1, ENO2, EPO, ERCC2, ERVH-4, EVA1C, EVC, FABP3, FADS2, FAM13A, FAM156B,
FAM162A, FGD6, FHL2, FMO5, FOSL2, FOXRED2, FRMD5, FSCN1, FUT6, GABRE, GJC1, GLS2, GPI, GPR137B, GRAMD1A, GRAP, GRK2, GYS1, H2BC9, H3C7, HAUS6, HCAR1, HIF1A, HILPDA, HK2,
HKDC1, HORMAD1, HSD17B1, IFIT5, IFITM3, ING5, INPP5F, IPMK, ISM2, ITPRIPL2, JAK3, KAT6B, KCTD11, KCTD14, KCTD7, KDM3A, KDM5B, KDM7A, KIF11, KLF10, KLF11, KLF12, KLHL13, KRTAP19-5, LGALS8-AS1,
LOX, LRP5, LYSMD3, MANSC1, MAT1A, MID1, MIMS1, MISP, MIXL1, MMP14, MMS19, MOGAT2, MTFP1, MYO1A, NAT8, NET1, NOC3L, NOL4L, NRP2, NSMF, NT5C2, NUDT13, NXPE3, OR1I1, OSBPL10,
P4HA1, PARP16, PBLD, PC, PCDHB13, PCDHB16, PCID2, PDE4D, PDK1, PFKFB3, PFKFB4, PFKP, PGAM4, PGAP1, PHGDH, PHKA1, PIK3IP1, PITPNC1, PKDCC, PKM, PLAC8, PLCD1, PLEKHA1, PLEKHA2, PLIN2,
PLOD2, PLTP, PNRC1, PPME1, PPP1R3C, PTEN, PTPRJ, PTPRN2, RAB30, RBM24, RBM47, RBP1, RBP7, RCBTB1, RGL1, RHBDL2, RIMKLA, RIN1, RIPK4, RIPPLY3, RIT1, RLF, RNF122, RNF24, RNFT2,
RNU5D-1, RRP12, RSBN1, S100A11, SCAND2P, SEL1L3, SEMA4C, SEMA7A, SERBP1, SFN, SIT1, SLA2, SLC16A3, SLC16A4, SLC18B1, SLC25A36, SLC26A6, SLC27A3, SLC29A2, SLC2A1, SLC2A10, SLC35F2, SLC39A10, SLC39A14, SLC39A4,
SLC40A1, SLC4A11, SLC5A6, SLC6A8, SLC71A1, SNHG1, SNORA40, SNORA8, SNORD116-2, SNORD12C, SNORD22, SNORD25, SNORD26, SNORD27, SNORD29, SNORD30, SNORD33, SNORD42A, SNORD42B, SNORD44, SNORD49A, SNORD5, SNORD50B, SNORD7, SPARC,
SPATA9, SPECC1L-ADORA2A, SPICE1, SPN, SPOCK2, SPRY1, SRPX2, SRXN1, ST6GAL1, STC2, SULT1C4, TCP11L2, TET1, TKFC, TMC7, TMEM45A, TMEM74B, TMPRSS2, TMUB2, TNIK, TNNI2, TNPO2, TPPP2, TPTE2P6, TRIM22,
TRIM59, TSPAN15, TUBB1, UBFD1, USP17L6P, USP5, VCAN, VEGFA, VGLL4, VLDLR, WDR54, WSB1, XPNPEP2, ZBED10P, ZBTB25, ZFAND4, ZFP82, ZNF114, ZNF248, ZNF250, ZNF292, ZNF32, ZNF33B, ZNF37A, ZNF385C,
ZNF432, ZNF484, ZNF486, ZNF493, ZNF506, ZNF518A, ZNF577, ZNF589, ZNF595, ZNF614, ZNF615, ZNF654, ZNF670, ZNF689, ZNF8, ZNF804A, ZNF841, ZNF90, ZNF93
